Gene set: CPC007 A549 6H-propentofylline-10.0
Species: Homo sapiens
Database: Enrichr library LINCS L1000 Chem Pert
Set type: genes differentially expressed after treatment with a drug or compound
Resource: https://clue.io/

Up-regulated or higher (38):
RASGRP2, DKFZP434A062, CPOX, CDKN1C, LMX1B, KLHL35, CYCS, ATP2B1, KCNK5, PRAMEF11, EHMT1, ATXN10, DBH, FTSJ1, CETN3, ADAM28, SULT1E1, ABR, CPNE6, PPFIBP2, ABI2, LOC100507009, ENDOU, OXA1L, FBXO7,
IL27RA, MFNG, KLHL22, TEF, C1orf54, FKBP1A, DMAC2, JMJD7, RRAGA, KLHL20, CTBP2, CCL5, NSDHL

Down-regulated or lower (24):
AGRN, ALOX5AP, ARHGAP35, ARHGEF6, ATF7IP, ATP6V0E1, ATXN7L1, BABAM2, BAHD1, BBX, CALU, CASP1, CTAG2, CTRB2, DNAH3, DOCK6, EDA2R, GDI2, GGA2, HLA-DRA, INF2, KRT31, MOG, PAFAH1B3
